Organism: Homo sapiens
Source: Enrichr library L1000 Kinase and GPCR Perturbations
Set type: genes differentially expressed after knockdown, knockout, mutation or overexpression of the named gene
Resource: https://clue.io/

Up-regulated or higher (300):
CAMK1G, MRPL24, STS, SLC5A2, CADM3, BDKRB1, CACFD1, ZBTB33, GYG2, PRKAB2, MAP3K8, NCAM2, ZNF419, LOC100288594, TUB, TMEM41B, ATRX, H2AC15, SSX3, MVP, SPATA31F2P, ELL, ADD2, MPC2, PCDHA5,
SLC22A14, GPSM3, CHRNE, SMAD9, OGFOD2, YRDC, SYNGR1, PSAP, RBP4, KCNIP1, ST3GAL2, GPRC5B, KCNJ12, NFYA, KXD1, COX7C, PDHX, CBFA2T3, SRSF8, VAMP2, LOC100506571, CRADD, CDC40, DNPH1, BRF1,
SIL1, OGA, BCCIP, OR7E19P, NCDN, LAS1L, GPR63, NPHP4, EYA4, FSCN3, NECAB2, UBA7, GJA8, DENND6B, HSPB7, ACKR3, KCNAB2, STK38, LILRB3, ZNF331, MS4A2, PROP1, CBX6, MRPL12, IL1RAPL1,
MYEF2, WIZ, IGLV4-60, RGS12, KIAA1614, SYT12, LTC4S, ARHGEF9, SPTAN1, IKBKG, HEYL, SFI1, PRPF31, CXXC1, KLHL35, FUT5, HTR4, CANX, CRYBB3, CHMP5, PSG11, ASPHD1, IFT57, PPP2R2B, MSL3,
FAABTP, B3GALT1, MEPE, RAB40A, MORC2, REST, HEMK1, EDA, RPGR, BAZ2A, NR4A3, TRPC5, HLA-F, CLCA3P, ANK2, ZNF274, MSX2, XCR1, KDM8, CLN8, SLC4A10, COQ7, EPHX2, PRCP, PTENP1,
SAR1B, ANAPC2, PCDHGC3, KDM5A, RPS19, CD38, EXTL1, ZNF79, RNF5, MAPK1, PLEKHA8P1, GRAMD1B, EML3, BAIAP3, SLC12A3, HPX, SCARB2, GABPA, DENND1C, GALT, URI1, ST8SIA5, BTN3A1, SLC1A3, USP9X,
SNRPN, MKRN2, CYRIB, DAB1, RFX5, NR5A1, AGO3, RADX, NAT8, H4C4, KCNJ5, PKD2L1, BLVRB, DHX15, TNXB, PDXDC1, ZNF787, CELF2, TEX13B, MFSD11, EIF5, SETDB1, MPI, GFOD1, ADCYAP1R1,
BAGE, SLC17A9, GSC2, EFR3B, RFX1, TRPM8, TFE3, HAND1, CHMP1A, CCL13, CFAP45, RYR2, KRT19P2, KCNJ1, GATB, LMAN2, MGC2752, CFAP43, ZCWPW1, SNX2, MICOS10P1, RPAIN, MYO7A, CDK7, PGK1,
MAK, ADARB1, LY6G6E, ROBO3, LOC729164, PDE6H, MREG, MACF1, ST8SIA1, MED22, BRD7P3, APOA4, IL11RA, PIAS2, VEZT, MBD1, WWOX, ZC2HC1A, HOMER1, ZNF224, MZF1, PDYN, YWHAH-AS1, AKAP1, RHOBTB2,
H2AP, OBP2A, ZNF549, VNN3P, INE1, HOXA5, CA5B, SLC35E2B, CSHL1, MFF, RIOK3, DLL3, VGLL4, EEF1AKMT2, SLAMF1, CLOCK, ZBTB7B, INTS3, NCBP1, SCARB1, FKBPL, CDK6, SPTBN5, PROZ, IL18BP,
KANK3, SNTB1, CCDC9, TIMM17A, RAF1, TBX5, H2AC13, MSR1, IDH3G, GUCA1A, AHCTF1, PDCD11, TPSAB1, TFPT, RASGRP2, SMYD3, WNT2B, FSTL4, PDHA1, TSSC4, CDH15, TMEM134, ZNF154, TEDC2, MEF2D,
PRICKLE3, GNB1, MVD, VDAC1, FGF6, DDX17, YWHAB, KCNQ1, DIDO1, VPS53, EPB41L2, BAMBI, TNN, RETN, VWA7, POP4, DNAH9, MID1IP1, TREX1, PRMT7, RGS6, CRBN, ASIC3, TIMP3, CEP57

Down-regulated or lower (300):
A4GNT, ABCA1, ABCC8, ADAM17, ADAT1, ADGRB3, AFF2, AGK, AGO1, AKIRIN2-AS1, AMELX, AMFR, ANAPC1, ARHGAP26, ARMH3, ATP2A3, ATP6V0A2, ATP6V1D, ATXN1, ATXN7L1, AURKC, BTN2A3P, C3orf36, CACNA1G, CACNA2D1,
CADPS, CALCR, CCDC144A, CCDC15, CCDC181, CCDC30, CCL27, CCNT2, CD226, CDC25C, CDH20, CDH9, CDK4, CDKL1, CEBPZ, CEND1, CENPI, CEP97, CLASP2, CLEC1A, CLPS, CNOT4, COL8A1, COX10, CREBBP,
CRTAM, CSK, CSTF2, CTAGE1, CTF1, CYP24A1, CYP2A13, CYP2B6, DBNDD1, DDX19A, DHX38, DIO1, DKKL1, DLG5, DMWD, DNAI1, DNAJC28, DNASE1, DOCK4, DPEP1, DPP8, DVL3, ELAC1, EMSY, ERAL1,
ERAP2, ERBB3, ESD, ETV5, EXOG, EYA3, FAM120C, FAM13C, FAM66D, FAM76A, FANCC, FOXE3, GABRA6, GDAP2, GEMIN2, GGA2, GINS3, GIP, GLP1R, GMPR2, GNRHR, GPATCH8, GPD1, GPR35, GPR39,
GSN-AS1, GTF3C2, HDGFL3, HEATR1, HECW1, HIF3A, HJURP, HNRNPA1, HNRNPUL1, HOXD13, HRH4, HS2ST1, HTR1A, HTR3B, ICMT, ICOS, IFNA5, IL1A, IL9, INS, ITGAE, ITGAX, ITGB8, JAK2, KCNK5,
KCNV2, KIAA1654, KIAA1661, KIR3DX1, KRT7, KRT76, KRT81, LARGE1, LARP6, LCAT, LCOR, LIMD1, LMX1B, LOC400084, LOC440434, LPAL2, LRRC19, LRRC75B, LYPLA2, MAGEB3, MAGEB4, MAP3K7, MAP3K9, MAP6D1, MASP1,
MAST2, MAVS, MBP, MET, MIA2, MINAR1, MOCS3, MROH9, MSH6, MST1L, MTCL2, MTOR, MUTYH, MYH3, NAG18, NAGK, NCLN, NF1, NFKB2, NFKBIA, NOL6, NOX3, NPAS3, NPAT, NUBPL,
NUP107, NUP160, OPN1SW, OPRL1, OPRM1, OR11A1, OR2B2, OR3A2, OR5I1, OSGIN1, P4HTM, PAK2, PALB2, PANK2, PARVB, PBOV1, PCDHA3, PCDHGB5, PCDHGB6, PCK2, PHACTR4, PHAF1, PHKA2, PIK3R4, PLCG1,
PLEKHA1, PLEKHB2, PLEKHM2, PLLP, PLOD1, PNPLA3, PPEF2, PPFIA2, PREX2, PRO2012, PRR16, PSMB6, PSMC3IP, PTPN21, PUS7, RAD23A, RASSF7, RBPMS, RERE, RGP1, RIMS1, RIPOR1, RPL21, RPL35A, RRAS2,
RUFY1, RUNX2, RWDD2A, SCG2, SDAD1, SETD4, SIRPB1, SLC15A1, SLC25A30, SLC26A4, SLC33A1, SLC35C1, SLC35F6, SLC38A4, SLC44A1, SLC5A6, SLC67A2, SLC6A20, SMARCD1, SMIM2, SNAP91, SOX30, SPACA1, SPATA31C2, SPP2,
SQSTM1, SSTR4, SSX2IP, STK24, STK25, STMN2, SUPT6H, TAS2R8, TCF3, TEX41, TIPARP, TLE1, TM9SF1, TMEM115, TMEM127, TMEM214, TMEM242, TMPRSS3, TRIM33, TRIM48, TRPC3, TRPV1, TSPAN2, TTI1, TYMS,
TYRO3, UBE2D1, USH2A, VENTXP1, VN1R1, VPS33B, VPS9D1, WDCP, WDR62, WDR70, WDR77, WFDC8, WTAP, YTHDF3, ZBBX, ZBTB14, ZER1, ZFR2, ZKSCAN7, ZMYM2, ZNF157, ZNF286A, ZNF287, ZNF410, ZP2

Gene set: GABBR1 knockdown 96h MCF7
